# A549 TOZASERTIB 10UM 72H

Organism: Homo sapiens
Source: Enrichr library Sciplex Drug Perturbation Signatures 2025
Set type: genes differentially expressed after treatment with a drug or compound
Resource: https://jaspar.elixir.no/

Up-regulated or higher (500):
AAK1 ABCA1 ABCC1 ABCC3 ABCC4 ABHD3 ABLIM1 ABTB2 ABTB3 ACACB ACER2 ACSL3 ACSL4 ACYP2 AEBP2 AFF1 AFF4 AGFG1 AHI1 AKAP13 AKR1B1 AKT3 ALCAM AMBRA1 ANK3
ANKRD28 ANTXR1 ANXA4 AOPEP APP ARFGEF1 ARFGEF2 ARHGAP18 ARHGAP42 ARHGAP5 ARHGEF12 ARHGEF28 ARHGEF3 ARIH1 ARL15 ARL4C ASAH1 ASAP1 ASCC3 ASPH ATAD1 ATOSA ATP2A2 ATP9A ATRN
ATRX ATXN10 ATXN2 AXL B4GALT1 BABAM2 BAIAP2L1 BAX BAZ2B BCAS3 BCL2L1 BICC1 BICD1 BLVRB BMPR1B BOD1L1 BTBD10 CAMK1D CAMK2D CAMTA1 CASK CBFA2T2 CCDC91 CCND3 CD151
CD46 CD55 CD59 CD63 CDC42BPA CDH4 CDR2 CEACAM1 CEP85L CFLAR CHD6 CHD9 CHKA CHST11 CLDN2 CNOT6 COL4A3 COL4A4 COL4A5 CORO1C CP CPEB2 CPEB4 CPNE4 CPPED1
CREB3L2 CST1 CST3 CSTPP1 CTNNA2 CTNNB1 CTSB CTSD CTSL CYP20A1 CYP4F3 CYRIB CYSTM1 DAG1 DCAF1 DCBLD2 DENND4A DENND4C DENND5A DGKH DHRS3 DIP2B DNAAF9 DNMT3A DOCK5
DOCK9 DSCAM DST DSTYK DUSP5 DYM EEIG1 EFNA5 EGFR EGLN1 EIF2AK2 EIF2S3 EIF4G3 ELL2 ELOF1 ENAH ENSA EPB41 EPHB2 EPHX1 EPS8 ERBIN ERC2 ERN1 ESCO1
ESYT2 ETNK1 ETV6 EXOC6B FADS2 FAM107B FAM168B FAT1 FBXO11 FBXO22 FBXW11 FBXW8 FDXR FGD6 FHIT FILIP1 FLVCR1 FMNL2 FNBP1L FNDC3A FOSL1 FOSL2 FOXO1 FRMD5 FSTL4
GAA GALNT1 GALNT10 GCC2 GCLM GCNT2 GCNT3 GIPC1 GNE GOLGA4 GOLM2 GPC1 GPCPD1 GRAMD1A GRAMD1B GRB10 GRIN2B GRN GSK3B GULP1 HDAC8 HEATR5A HECTD4 HKDC1 HMGCS1
HNRNPL HSD17B14 IGF1R IGFBP4 IL18 IMMP2L INSR IRAK2 ITCH ITGA2 ITGA3 ITGB1 ITGB5 JAK1 JUP KANK1 KAT6B KCMF1 KCNAB2 KDM4C KIAA0319 KIAA1671 KIF3C KIFC3 KLF7
KLHL5 KYNU LAMB1 LDLR LDLRAD4 LHFPL2 LIMCH1 LIMS1 LIPH LITAF LMBR1 LMCD1 LMNA LPGAT1 LPIN2 LPP LRCH3 LRMDA LRP10 LTBP1 MACF1 MAGED1 MAML2 MAML3 MAP1B
MAP3K2 MAP3K8 MAP7 MAPK6 MARCHF7 MAST4 MATN2 MBNL1 MCU MDM2 MEF2D MGLL MICAL2 MICAL3 MICU1 MIDEAS MLPH MNAT1 MSI2 MTMR14 MUSK MYO10 MYOF N4BP2L2 NAMPT
NBEA NCEH1 NCOR2 NEDD9 NEK9 NFAT5 NFIA NINL NOVA1 NPAS2 NPEPPS NR1D2 NR4A1 NR4A2 NR4A3 NRCAM NRG1 NRP1 NTN4 NUDCD3 NUP98 OGA OPHN1 OPTN OSMR
OTUD7B P2RX4 PACS1 PALLD PAPPA PAPSS2 PARVA PATJ PCDHB16 PCSK5 PDGFD PDXK PER2 PHACTR2 PHLDB2 PHLPP1 PIEZO2 PIK3C2A PIP5K1A PIR PKD1L2 PLA2G4A PLA2R1 PLAUR PLD3
PLEKHA5 PLEKHH2 PLPP1 PLS3 PMEPA1 PNKD PPM1H PPP1R9A PPP2CB PRAG1 PRG2 PRKAA1 PRKCSH PROCR PRSS23 PSMD11 PSME4 PTEN PTK2 PTPN3 PTPRF PTPRJ PTPRM PTPRS PXMP2
RAB10 RAB6A RABGAP1 RABGAP1L RAI14 RALGAPA2 RAP1GAP2 RAPH1 RASA2 RASEF RASSF3 RBMS1 RDH11 REEP3 REEP5 REV3L RFX7 RHPN2 RIN2 RNF13 RNF145 RNF19A RO60 ROCK2 RPS27L
RPS4X RRM2B RUNX1 SAMD4A SBNO1 SCD SEL1L3 SENP6 SEPTIN9 SERPINE1 SERPINE2 SETD7 SFTPA2 SH3KBP1 SH3PXD2A SHANK2 SHLD2 SLC11A2 SLC17A5 SLC20A1 SLC23A1 SLC35B4 SLC35F3 SLC41A2 SLC4A7
SLC7A11 SMAD2 SMAD6 SMARCC1 SMC5 SMG6 SMIM14 SMURF1 SNAP25 SNTB1 SOCS5 SOS2 SOX4 SPATS2L SPECC1 SPG11 SPIDR SREBF2 SRGAP1 SSH1 ST3GAL5 STAT3 STAU2 STK39 SVIL
SYNE2 SYNJ2 TANC2 TARBP1 TAX1BP1 TCTN3 TEAD1 TET3 TFPI TGFB2 TGFBI THSD4 TIGAR TIMP2 TJP1 TLE1 TLK2 TM4SF20 TM7SF3 TMC5 TMC7 TMEM117 TMEM127 TMEM131 TMEM156
TMEM164 TMEM165 TMEM263 TMPRSS4 TNFAIP8 TNFRSF10B TNFRSF21 TNFSF15 TNPO1 TNRC18 TNS3 TP63 TPD52L1 TRAM1 TRAPPC9 TRIB3 TRIO TRIP12 TSKU TTC28 TTC7A TUBB6 TXNRD1 UBAP1 UBAP2L
UBE2E2 UBE2H UBXN4 USP36 VCL VDAC2 VPS13C VTN VWA8 WDR72 XPO1 YBX3 ZBTB38 ZBTB4 ZFHX3 ZHX2 ZKSCAN1 ZMAT3 ZNF248 ZNF280D ZNF331 ZNF33B ZNF609 ZSWIM5 ZSWIM6

Down-regulated or lower (500):
SET, TMEM87A, GANAB, UBE2D3, NRIP1, FRAS1, LOC112694756, NCOR1, SLC12A2, UBTF, FAM174B, PFN1, KIAA1958, PRKAR2A, RNF10, CDK5RAP2, CDC25B, KNL1, PLCH1, FUS, MELK, TPX2, SRBD1, IPO9, WWOX,
MTDH, NUMA1, RPS28, RSL1D1, GPC6, EPN2, NR2F2, FLNA, SUMO2, FOXK2, CASP8AP2, SGO2, VPS72, MCM4, SBF2, HMMR, PTMS, ALG8, NCAPD2, SLC3A2, PRPF8, EXT1, DNMT1, NFIB, NOSTRIN,
USP32, RPL14, ZNF148, PPP6R2, RBM14-RBM4, FTL, PMS1, RRBP1, CUEDC1, HSPA5, CENPE, UGDH, BPTF, SNRPD2, MCM10, POU2F1, XRCC4, KDELR1, KIF5B, AGR2, ACTN4, RBBP8, PKP4, RPS3, PPCDC,
TOP2A, BUB1B, STIL, EPS15L1, IARS1, CALM2, MAP2K1, XRCC5, SMC4, STX8, LRP5, ANXA1, GPR39, ACER3, FCGBP, IFT88, CLSPN, MYO5C, PLEKHA6, ABCC2, DHDDS, ARHGAP11B, IQGAP1, GMDS, NUCKS1,
CPT1A, AGAP1, BRI3BP, HJURP, SEMA3C, PRKDC, DNM2, CACNA2D1, ACTG1, BRIP1, INTS7, BSG, CENPO, MPG, PRR11, PTDSS1, CEBPZ, NFE2L2, RPL18, DIAPH2, DIDO1, RHOBTB3, EIF3A, NCOA1, TOP6BL,
IQGAP2, ACTR10, TRIM9, RPL37A, RAB35, ARID1A, VKORC1L1, MAU2, ECPAS, ALDH2, TCEA1, VDAC1, RBFOX3, CCNF, SNRPA, CCT3, XRCC6, MEGF9, BLM, ATP2B1, FTH1, PLIN4, GNPDA1, RPL7L1, PBX3,
CCT7, CREBBP, CIP2A, CDKAL1, MAD1L1, LMAN2, ELMO1, PABPC1, RPL15, RACK1, FGB, ZMYM2, EPRS1, RPL13A, B4GALT5, UBB, RBM10, POLA1, RPS7, CEP170, NUP107, SHTN1, CMIP, PTRH2, CCT4,
FARS2, NAA25, ANAPC7, CENPK, NQO1, ZNF638, SMC3, MTRFR, GPATCH8, COMT, ELF2, GLG1, DLGAP5, RPS6, CDS2, GFM1, WDR62, PARK7, WDR11, PIKFYVE, POTEF, YY1, PPP1R21, IWS1, INTS2,
MTHFD1, LRP11, KAT6A, KRT8, PHF14, DAPK1, ENO1, MKI67, PDLIM5, SNRNP200, FANCI, PLCB4, SCAI, PDS5A, TPI1, TMPO, SEC11A, LMTK2, ABHD2, INTS1, CAMKMT, KPNA3, RAD18, UIMC1, RPL32,
ROBO1, ARHGAP26, TKT, PHKA2, EHMT1, TANGO6, THADA, UBR5, RPS16, DOCK1, LLGL2, TCF7L2, CYP24A1, R3HDM1, MGST3, ECT2, TPR, PIF1, CKAP5, NR6A1, STXBP4, KRT81, KPNA2, THRB, HSP90AB1,
ELP4, STRN, RPS11, ALDH7A1, GAPDH, ATE1, COL5A2, EIF2S2, SIN3A, ZBTB20, YWHAB, CENPP, KIF14, MTFMT, COG4, MYO1E, LUC7L, ATP5MC2, DIAPH1, CEP290, ICE2, STIP1, METTL2B, FOXK1, LRIF1,
COL26A1, SRSF7, MRPS18B, CENPB, NUCB1, RPS21, AKR1C1, SKA2, SLC9A2, COPA, RPL8, RPL19, WDHD1, RPL28, TMSB10, CDK6, TADA2A, DIAPH3, CAPNS1, RPLP2, COX8A, ANLN, UBE2R2, BAZ1B, HSP90B1,
MYO19, IFT140, CSNK2A2, USP7, LDHA, SRRM1, AHNAK, UBE2K, DENND5B, MUC5AC, UBE2G1, RPS8, SMARCB1, HNRNPC, MRPL13, AREG, CCT5, TUBB, PM20D1, GART, PCED1B, S100A10, TNRC6A, PTGR1, RPS12,
INTS4, CENPI, TUBA1C, ATAD5, KPNB1, MPP3, EHBP1, ASPM, HACD2, CPLX2, PPIB, TNFRSF1A, ZNF169, ARHGAP35, KIF4A, RNF213, ZRANB3, LGR4, GABRB3, PRKCE, VCP, MDN1, TASOR2, FGA, RAD23B,
PRR14L, RHOT1, FAM13A, PARN, FBXO17, SERBP1, USPL1, SLC1A5, COX7C, ARHGDIA, ARPC2, RPS5, ABI2, RPL27A, ADCY9, RPLP1, HACD3, KRT18, TGOLN2, SUPT16H, NSD3, RBL1, KIF18B, CABIN1, GTF3C4,
MIS18BP1, NSD2, RUFY2, PHB1, ADGRG6, CENPF, RPSA, MCPH1, EFL1, TAF2, NSMCE2, ASXL1, NCOA3, LRP6, MAPK1, FGG, ARID4B, PLCE1, PKN2, PHGDH, MTUS1, IGF2BP1, YWHAE, GSTP1, HNRNPU,
ULK4, KCNT2, RPS17, PDE4B, MUC5B, MYO18A, NAP1L1, PROSER3, EDN1, UBR4, ADD1, TCP1, PLEKHA7, IGF2BP3, CMSS1, RPS29, SETD5, BRCA1, POLR2L, RPS15, FBL, RPS2, GPX2, MORF4L2, CHD4,
MPHOSPH9, FANCA, PRRC2B, RBM3, HIPK2, LRRK1, BASP1, LARP1, HSPD1, RPLP0, DTNB, RNASE3, MAGT1, ZFR, JMJD1C, PAWR, CLIP2, UTRN, EIPR1, KDM3B, CYP2S1, GMCL1, ARID2, ATP5F1B, SND1,
TACC1, CDC25C, GAPVD1, PTGES2, RPL30, DBF4B, SNRPB, RPH3AL, ARID1B, PA2G4, PRPF3, AKR1C2, AKR1B10, ST6GAL2, SNRNP70, ATAD2, NUP93, MED13L, ASH1L, NOP56, GPHN, TUBA1B, S100A6, NUMB, IGSF11,
PDE4D, KRT7, HERC2, DNAJC5, TXN2, IER3, ARHGAP12, PUM2, CBX5, TMTC2, SERPINA2, NPM1, SEPTIN6, CSGALNACT1, HNRNPA2B1, PNPT1, PUM3, SCLT1, AKR1C3, KMT2A, TBL1X, UBA2, ALDH1A1, PKM, JPT1
